Organism: Homo sapiens
Source: Harmonizome dataset Tahoe Therapeutics Tahoe 100M Perturbation Atlas
Set type: drug perturbation
Association: gene-drug perturbation associations by differential expression of gene following drug perturbation
Measurement: gene expression by RNA-seq

Increased expression (100):
ERRFI1 DST PLIN2 AHNAK ENO1 HSP90AB1 HSP90AA1 DYNC1H1 TMSB4X POTEF NPM1 STAT1 HSPA5 ACTG1 HNRNPU HNRNPA2B1 EZR APP TXNIP PGK1 FMNL2 HSPA9 ANKRD11 LDHA EEF2
SQSTM1 XPO1 CANX ERO1A PRKDC CENPF ADAR EIF4G2 KDM3A YWHAZ USP9X TRIP12 UBR4 MYH9 OGA UBC MACF1 ZNF292 SPAG9 ANXA1 EIF2AK2 YWHAG CAPRIN2 SYNCRIP PABPC1
TOP2A BZW1 ANLN KMT2C SYNE2 HSPA8 MATR3 PCBP2 HSP90B1 MKI67 HSPD1 DSCAM SMG1 DNAJC5 ITGB1 TPR DYRK1A EREG IPO7 RBM39 PARP14 YWHAE AHNAK2 WNK1 CKAP5
ZMYND8 KLF6 ZNF217 RAD51B EIF4A2 ADAM17 SFPQ SRPK2 NCOR1 EIF4A1 IQGAP1 HNRNPK PTPN12 PRELID2 APLP2 CSDE1 BIRC6 LRRFIP1 SEPTIN7 SET MLLT10 YWHAQ RPL4 SLK UBR5

Decreased expression (100):
- TMSB10 (thymosin beta 10)
- GAPDH (glyceraldehyde-3-phosphate dehydrogenase)
- TP63 (tumor protein p63)
- MT2A (metallothionein 2A)
- EGR1 (early growth response 1)
- RPL35A (ribosomal protein L35a)
- SLC4A7 (solute carrier family 4 member 7)
- FTL (ferritin light chain)
- RPS8 (ribosomal protein S8)
- RPS19 (ribosomal protein S19)
- SMURF2 (SMAD specific E3 ubiquitin protein ligase 2)
- HMGA1 (high mobility group AT-hook 1)
- TXNRD1 (thioredoxin reductase 1)
- RPS6 (ribosomal protein S6)
- RPL12 (ribosomal protein L12)
- SRGAP1 (SLIT-ROBO Rho GTPase activating protein 1)
- GPRC5A (G protein-coupled receptor class C group 5 member A)
- RPL26 (ribosomal protein L26)
- IL1RAPL1 (interleukin 1 receptor accessory protein like 1)
- CMIP (c-Maf inducing protein)
- RPL36 (ribosomal protein L36)
- RPLP1 (ribosomal protein lateral stalk subunit P1)
- RPS3 (ribosomal protein S3)
- RPL23 (ribosomal protein L23)
- ZFP36L1 (ZFP36 like 1 zinc finger CCCH-type)
- TNFRSF6B (TNF receptor superfamily member 6b)
- SEMA3A (semaphorin 3A)
- RPL19 (ribosomal protein L19)
- PTMA (prothymosin alpha)
- RPL35 (ribosomal protein L35)
- TFPI (tissue factor pathway inhibitor)
- RPS29 (ribosomal protein S29)
- RPL31 (ribosomal protein L31)
- RPL5 (ribosomal protein L5)
- RPL37A (ribosomal protein L37a)
- CFAP299 (cilia and flagella associated protein 299)
- RPL34 (ribosomal protein L34)
- NCEH1 (neutral cholesterol ester hydrolase 1)
- SDCCAG8 (SHH signaling and ciliogenesis regulator SDCCAG8)
- SEC24A (SEC24 homolog A, COPII component)
- RPS12 (ribosomal protein S12)
- RPS27 (ribosomal protein S27)
- PHLDA1 (pleckstrin homology like domain family A member 1)
- RPL9 (ribosomal protein L9)
- RPS17 (ribosomal protein S17)
- RPL37 (ribosomal protein L37)
- ASAP2 (ArfGAP with SH3 domain, ankyrin repeat and PH domain 2)
- RPL18 (ribosomal protein L18)
- RPL17-C18orf32 (RPL17-C18orf32 readthrough)
- SERPINB1 (serpin family B member 1)
- RPS14 (ribosomal protein S14)
- DLG1 (discs large MAGUK scaffold protein 1)
- RPL28 (ribosomal protein L28)
- SLCO4A1 (solute carrier organic anion transporter family member 4A1)
- RPS13 (ribosomal protein S13)
- RPLP2 (ribosomal protein lateral stalk subunit P2)
- RPS24 (ribosomal protein S24)
- TGM2 (transglutaminase 2)
- RPS27A (ribosomal protein S27a)
- PFN1 (profilin 1)
- RASAL2 (RAS protein activator like 2)
- EEF1G (eukaryotic translation elongation factor 1 gamma)
- RACK1 (receptor for activated C kinase 1)
- EPHA4 (EPH receptor A4)
- HSPG2 (heparan sulfate proteoglycan 2)
- RPL36A (ribosomal protein L36a)
- EHBP1 (EH domain binding protein 1)
- PDE10A (phosphodiesterase 10A)
- NEK10 (NIMA related kinase 10)
- RPS16 (ribosomal protein S16)
- TAPBP (TAP binding protein)
- RPL27 (ribosomal protein L27)
- PTP4A2 (protein tyrosine phosphatase 4A2)
- OSMR (oncostatin M receptor)
- RPS5 (ribosomal protein S5)
- RPS10 (ribosomal protein S10)
- RPL11 (ribosomal protein L11)
- WWTR1 (WW domain containing transcription regulator 1)
- CMSS1 (cms1 ribosomal small subunit homolog)
- ANTXR2 (ANTXR cell adhesion molecule 2)
- TBCA (tubulin folding cofactor A)
- KCNK5 (potassium two pore domain channel subfamily K member 5)
- MTHFD2L (methylenetetrahydrofolate dehydrogenase (NADP+ dependent) 2 like)
- MINDY2 (MINDY lysine 48 deubiquitinase 2)
- TMEM41B (transmembrane protein 41B)
- S100A9 (S100 calcium binding protein A9)
- HERC4 (HECT and RLD domain containing E3 ubiquitin protein ligase 4)
- TIMP2 (TIMP metallopeptidase inhibitor 2)
- YBX3 (Y-box binding protein 3)
- ERCC1 (ERCC excision repair 1, endonuclease non-catalytic subunit)
- PYGL (glycogen phosphorylase L)
- AHI1 (Abelson helper integration site 1)
- MYADM (myeloid associated differentiation marker)
- SMAD3 (SMAD family member 3)
- ASAP1 (ArfGAP with SH3 domain, ankyrin repeat and PH domain 1)
- IMMP2L (inner mitochondrial membrane peptidase subunit 2)
- IFIT2 (interferon induced protein with tetratricopeptide repeats 2)
- HBEGF (heparin binding EGF like growth factor)
- UPP1 (uridine phosphorylase 1)
- RPL38 (ribosomal protein L38)

Gene list: Mifepristone_MIA PaCa-2
Mifepristone perturbation in MIA PaCa-2 cell line (Tahoe Therapeutics)
